# Elimusertib hydrochloride_SNU-1

Organism: Homo sapiens
Source: Harmonizome dataset Tahoe Therapeutics Tahoe 100M Perturbation Atlas
Set type: drug perturbation
Association: gene-drug perturbation associations by differential expression of gene following drug perturbation
Measurement: gene expression by RNA-seq

Elimusertib hydrochloride perturbation in SNU-1 cell line (Tahoe Therapeutics)

Increased expression (100):
HDAC9, PDE4D, SAMD4A, HNRNPA1, PPP1R15A, CRIM1, EEF2, SPTAN1, ZNF608, PABPC1, CITED2, NPM1, JUN, RHOA, SLC9D1, EEF1G, SSBP2, CLIP1, DYNC1H1, RPL3, YTHDC1, DSCAM, BACH2, ANXA1, APP,
PDGFC, YAP1, APLP2, DAPK3, VIM, EXT1, DUSP16, CEP250, EZR, YME1L1, SEPTIN11, PPP3CA, PCBP2, RPS4X, HNRNPU, AKAP12, KIF1B, MYH9, TGFBR3, VEGFA, TUFT1, FN1, CTIF, TXNRD1, PRRC2C,
ITSN1, FLNA, HSP90AB1, MACROD2, PLPP3, ZBTB10, ERC2, OGA, MYL6, KIDINS220, ESYT2, RPL14, ATP7B, GYS1, PLCE1, AMOTL2, CAMK2D, CREBRF, CSF1, ACIN1, DIAPH1, CTNNAL1, KDM3A, ASCC3, CTNNA1,
RPL7, NCOR2, MBNL2, PLXNA1, MCL1, TRERF1, B4GALT5, KLF6, ZBTB38, SMAD3, NR1D2, CLU, ARID5B, PRPF38B, CLIP2, STAT3, FAT1, BMPR2, RNF19A, HILPDA, GATA6, NFKB1, RIOK3, ARL15, CREB5

Decreased expression (100):
GAPDH, PTMA, NFAT5, VCL, CPED1, BMP10, PKM, NBEA, PDE4B, GLI3, NPAS2, RBMS3, FOXP1, DLG1, CACNB4, ADAM10, ECT2, MINDY2, CCND1, TPT1, CAMKMT, RPL35A, B3GALT1, ZMYND8, CYB5B,
FLNB, MKI67, DPYD, TTC28, BMP2K, AHNAK, SOX6, ACTG1, IMMP2L, HSP90B1, ENOX1, SMC4, HSPA5, NFIA, NAV2, PRELID2, LOXL3, SPATS2L, RPS6, TAS2R14, HJURP, S100A6, UNC13A, ALDH3A2, SPRY4,
ALDH1A2, AGAP1, NFE2L2, RFC3, GPHN, ENO1, EIF4A2, TOP2A, CENPF, NEBL, RPL31, RPS24, TM4SF1, RPL34, PYGB, LOC112694756, PTPRG, PFN1, EML4, PRG2, SMYD3, SMNDC1, ZEB1, TMSB4X, DENND1A,
FHIT, SCLT1, TNFRSF11B, RPL5, PIWIL1, TBC1D22A, RSRC1, ARL6IP1, RPLP2, MYO5C, PHLDA1, NF1, HSPH1, RPLP1, FNDC3B, ANKRD17, RPL9, USP34, CAMK1D, ITGA10, CALM2, TPX2, GNB1, NAP1L1, CENPE
